Organism: Mus musculus
Source: Enrichr library HDSigDB Mouse 2021
Set type: gene signatures collected for Huntington's disease research
Resource: https://www.hdinhd.org/

Genes (81):
Ace2 Adamts13 Adamts2 Adamts7 Adamtsl1 Angptl2 Appl2 Arap2 Arhgap6 Arhgef16 Bmp5 Cadm1 Cbx7 Cdc14b Cdk14 Cds2 Cep68 Chd2 Clasp2 Cnn3 Dclk3 Dcn Dipk1a Ecm1 Ednra
Efemp1 Emp2 Epb41l1 Fbln5 Fgd4 Fgfr2 Fhl1 Fnip1 Gabra3 Gpc6 Gsn Hhip Htt Jade1 Klf12 Klhl24 Ktn1 Lama2 Lnpep Lum Map3k21 Marf1 Med12 Mindy2 Mindy4
Mtmr11 Narf Ngef Ogn Pacs1 Pam Pbxip1 Pdgfra Qser1 Rab3d Rassf6 Rbms3 Rnf152 Rufy3 Saa2 Sestd1 Setbp1 Sgce Sgms2 Slc4a9 Smim1 Sprn Tbx20 Tcaf1 Tgfbr3
Thbs2 Tmem51 Tnc Tnrc6a Tns3 Tsc1

Gene set: Genes Down-Regulated In CAG Length-Dependent Genes In 2 Mon Mouse Liver PMID26900923
Study: PMID:26900923
